Organism: Mus musculus
Source: Enrichr library RNAseq Automatic GEO Signatures Mouse
Set type: genes differentially expressed between conditions of a GEO RNA-seq study

Up-regulated or higher (250):
Acsl4, Actn1, Acvr1, Adam12, Adam8, Adam9, Adamts12, Adgre1, Adss1, Agrn, Aif1l, Akr1b8, Amot, Amotl1, Amotl2, Anxa1, Anxa2, Anxa8, Arhgap21, Asah1, Basp1, Bex3, Bgn, Bmp1, C1qa,
C1qb, C1qc, C1qtnf6, C3ar1, C5ar1, Calu, Capn2, Ccn2, Ccn4, Ccr5, Cd14, Cd276, Cd33, Cd44, Cd63, Cd9, Cdh6, Cdkn1a, Cgnl1, Chil3, Chst11, Cited2, Clcn5, Clec4e, Clec7a,
Col10a1, Col11a1, Col12a1, Col15a1, Col16a1, Col4a1, Col4a2, Col5a2, Col5a3, Col6a3, Col8a1, Coxfa4l3, Csf1, Csf1r, Ctsb, Ctsl, Ctss, Cttn, Cttnbp2nl, Cxcl14, Dab2, Dag1, Dbn1, Ddr1, Dsg2,
Dsp, Emilin2, Emp1, Enpp1, Ereg, F2r, Fblim1, Fbln2, Fbn1, Fbxo32, Flnb, Fn1, Fnip2, Frrs1, Fstl1, Fstl3, Fzd1, Gab2, Galnt3, Gcnt2, Gfpt2, Glce, Gpc1, Gpc4, Grn,
Hk2, Cpd, Hs2st1, Hs6st2, Hspg2, Ifi202b, Igfbp3, Igfbp7, Ildr1, Inhba, Inhbb, Itga2, Itga3, Itga5, Itgam, Itgav, Itgb1, Itgb4, Itgb5, Itm2a, Itpripl2, Jup, Kcnk1, Kirrel1, Krt18,
Krt7, Krt8, Krt80, Lad1, Lamb1, Lamb3, Lamc2, Lgals3, Lgmn, Lilrb4a, Litaf, Lmna, Lox, Loxl2, Lpcat2, Lrrc59, Lsr, Ltbp3, Lyz2, Mafb, Map2k3, Mapk6, Mapkapk2, Mcam, Metrnl,
Mfap5, Mgp, Mical2, Mmp14, Mmp2, Mpeg1, Mrc2, Msln, Mxi1, Mxra8, Myo1d, Myof, Neo1, Nfe2l2, Niban2, Nrg1, Olfml2b, Olr1, Pcsk5, Pdpn, Peds1, Pgam1, Piezo2, Pla2g7, Plat,
Plek, Plin2, Plod2, Pls3, Plxna1, Pmepa1, Ppp1r13l, Psmd8, Ptgfrn, Ptprk, Pxdn, Rab11fip5, Rab31, Rassf8, Rin2, Rnf149, RP24-560O24.2, Rps3a2, Rps3a3, Rtn4, S100a6, Samd4b, Scarf2, Scnn1a, Sdc1,
Sema3c, Sema3e, Serpine1, Serpine2, Sgk1, Sh3pxd2b, Slc15a3, Slc22a23, Slc35f6, Slc39a8, Slc4a11, Slc6a6, Smim3, Smox, Snx18, Sox11, Sox4, Sparc, Specc1, Spint1, Spon1, Spsb1, Srxn1, St14, Tceal9,
Tead1, Tgfb2, Thbs1, Thbs2, Timp1, Tlr2, Tmc4, Tmem119, Tmem43, Tnc, Tnfrsf23, Tpm4, Tubb2b, Tubb6, Twf1, Txnrd1, Uck2, Unc5b, Vat1, Vmn1r-ps128, Wnt7a, Wnt7b, Wwc2, Wwtr1, Zfp703

Down-regulated or lower (250):
Siglecg, Synm, Cnp, Gbp9, Atm, Tspan32, Btla, Tbc1d10c, Tcof1, Bcl2, Gimap7, Ripor2, Cd27, Itk, Rnf167, Th, Gbp4, Grap2, Gm8369, Trib2, H2-Ob, Card6, Nefh, Lepr, Cd28,
Pdlim3, Cd55, Ighd, Il2rg, Sh2d3c, Siglech, Slamf6, Hmcn2, Trbc1, Ubd, Cd74, Gimap6, Kmo, Limd2, Cd3d, Scml4, Gbp8, Cd37, Ms4a4b, H2-Ab1, Lrrk2, H2-Q6, Tnnt2, Cd3e, Trim34a,
Zap70, Rbm38, H2-Oa, Prkcq, Septin1, Pnlip, Smc4, Ms4a1, Prph, Ipcef1, Pacsin1, Pcp4l1, Hs3st3b1, Fcer2a, Ciita, Sell, Gm14303, Gimap9, Birc2, Gimap1, Ehd3, St8sia1, Nsg2, Dsc3, Lax1,
Akna, Rab37, Rps27, Nup210, Rab27a, Rassf5, Nlrc5, Tnfrsf13c, Klk8, Synpo2, Gfra2, Ltb, Shisa3, Stmn3, Pdzd2, Fam78a, Slc7a14, Gvin3, Tgtp2, Camk4, Bcl11b, H2-DMb2, Il2rb, Prkd2, Ikzf3,
Syt1, Muc6, Rnase6, Asb2, Cmah, Tff2, Cd247, Madcam1, Skap1, Slc6a2, Tspan13, Cd22, St8sia6, Ccl19, Stat4, Bcl11a, Plcl2, Trac, Sp100, H2-Eb1, Grap, 9930111J21Rik1, Blk, Cd79a, Cd8a,
Traf1, Cxcl12, Ikzf1, Sv2c, Gm8893, Gm3755, Usp11, Kif5a, Hspa1b, Arhgef18, H2-Q7, Dnajc9, Syt4, Ets1, Cyfip2, Arhgap26, Gimap8, Icam2, Gimap3, Gvin4, Iglc3, Jakmip1, Tnik, Ifi206, Ifi208,
Pax5, H2-Aa, Ptprc, Dtx1, Hsph1, Ptprcap, Cr2, Fcho1, Nlrc3, Chst3, Rasal3, Nxpe3, Clec14a, Spib, Gpr174, Cd96, Igkv4-91, Trbc2, Tap1, Hspa1a, Meox1, Il27ra, Ces2g, Ccl21a, Il16,
Tnfrsf13b, Ccl22, Stk10, Ly6d, Kif21b, Rab3c, H2-Eb2, Amy2a5, Dnase1l3, Pik3cd, Ins2, Zfp318, Cd6, Cd4, Il4i1, Dennd1c, Lef1, Rasgrp3, Arhgap45, Tcf7, Cd2, Tmc8, Dapl1, Ngfr, Npy,
Cd19, Dbh, Rasgrp1, Eef1a2, Spn, Gimap4, Sidt1, Traf3ip3, Atp10d, Swap70, Map4k2, Itgae, Rassf2, Acap1, Rasgrp2, Cd3g, Add3, Fam169b, Setx, Trim12c, Gbp5, Zfp831, Ptpn6, Sipa1, Slc46a3,
Kdr, Trim12a, Inpp4b, Fcmr, Bhlha15, Stat1, Carmil2, Cd8b1, Rps27rt, Apol7c, Dgka, Atp2a3, Septin6, Nefl, Amy1, Prkch, Itgb7, Sash3, Gimap5, Kbtbd11, Lck, Trim5, Tnfsf10, Rpl38-ps2, Lat

Set: Ap-1 Initiate Ductal Population GSE129045 1
Study: GSE129045
